Silenced gene: PITPNB
Species: Homo sapiens
Database: CM4AI KOLF21J CRISPRi Gene Perturbation Atlas, Harmonizome

Up-regulated genes (306):
ZNF582, ALOX12B, LOC124906010, SHD, LPAR3, ADAMTSL5, APOBEC3H, MERTK, FLNC, ZNF468, GMPPA, ONECUT2, IL13RA1, CXCL2, STXBP5L, MUC5B, SHC2, GNAT2, PKHD1L1, GABRA1, MDGA1, FRMPD1, SDHAF1, SMCO2, CDIP1,
PLN, LDB3, CSRP3, P2RX7, RIN1, ANGPT4, ARMH1, OVOL3, TM4SF19, ABCA8, VWA5B1, FRY, NPFFR2, MMRN2, ADAMTS10, ZGLP1, FAM161B, VGLL2, TNMD, TMEM165, GDF9, VRTN, RUNX1, NLRC5, FNTB,
RASA4B, DEFB134, ANKRD16, MAP3K7CL, SLC22A8, CALHM2, SURF4, FGF4, TNFRSF1B, SLC35F4, IFIT1B, KAZALD1, DYTN, OR1F1, TNFRSF11B, SMNDC1, ERN1, ZNF853, RORC, MGAM, UBL3, TRAF4, TTLL10, EXOC1, FBXO4,
SYCP3, BRME1, COMT, COL9A2, HIGD1B, C19orf33, PCDH8, EIF3CL, ZNRD2, IAPP, SLC47A2, LEP, ZNF836, LEFTY2, PLA2G5, OXSM, CELSR1, GABRD, PRPH2, PNMA8C, OR2A5, PUS10, PANX2, ARGFX, UBE4B,
ZC3H12D, GRIA2, SPRR2F, GRAMD1B, RGS6, CRLF2, C1orf74, ST18, SCG2, PARVG, CHMP6, TAS2R1, PSG3, PALB2, MYO7A, TMEM205, DRP2, SMIM10L2A, ZDHHC19, C10orf105, MEX3B, BTBD19, TSPEAR, RHBDD1, PCDHGA1,
APOD, ZCCHC12, AFG2B, PADI4, FNDC8, PHYHIPL, LDHD, CYP3A5, GRHL3, LAG3, ITGB3, SHISA7, CFAP52, SCIN, NOXO1, CHAD, INO80B, GK3, CCDC158, ARHGEF16, TMEM79, MLANA, KMO, VHL, UBXN6,
KCTD21, RBPJL, USPL1, GYPE, CAGE1, CDH26, SCRN1, TMEM265, SPDYE2B, SMIM35, FRA10AC1, HNF1B, LPO, NCK2, ADGB, MROH5, POM121L2, OR8D4, KCNK9, SH3RF2, RNF19A, SLC25A10, GJA4, CCER2, NEK10,
TSPAN17, HIGD1C, A2M, PCDHGB7, CD19, ZNF17, PPP1R13B, DYNC2I1, GALNT13, DPF3, DLL1, ZC3H11B, ZNF699, KCNJ4, LETM2, TXK, NPPA, CEP63, CELF6, UBE2G2, POMGNT2, PDZD9, GP1BA, FAM163A, TMSB15C,
RASGRF1, CCNA1, SYNE2, ADPRH, ASIC1, NPSR1, GUCY2D, CIMAP1B, RCOR1, NEURL1, CIROZ, PCDHA13, KBTBD11, BCL6B, CES3, ELF2, BTN3A1, CFAP74, SPTBN5, PDRG1, IL5RA, LTBP3, HUWE1, TUBB8, AOC3,
PCDHA6, AGBL1, CYB5A, PPEF2, HLF, PNPLA1, HNF4A, PITPNM2, PROKR1, ACKR3, ARHGAP5, DPPA3, SERPINA5, SHOX, DUSP15, FRS3, USF1, MATCAP2, HACL1, ATP8B4, HLA-DMB, ALPL, TMEM234, IL1RAPL2, MAML3,
ARHGDIG, EMC10, GBX1, MEOX2, NPRL3, TNFAIP2, ARHGAP24, TMPRSS4, MAN2A1, ALAS2, NLRC3, LRRC43, SLC24A1, ZNF583, LAT2, FABP12, PDE2A, DNAH12, TINCR, C20orf96, HSF5, CSNK1A1, NGF, SLC27A5, INSM1,
RASD1, BLOC1S3, SLC2A13, RERGL, C19orf38, SQLE, ZNF843, SLC45A1, GABRB2, JOSD2, NOS2, MXRA5, CLIP4, EFHB, ALK, VXN, PRR29, VSIG10L2, NPIPA2, PLPP3, RENBP, MCOLN3, DOLPP1, F13A1, TTLL13,
CHAMP1, MST1, PLA2G2A, SLC5A2, GLB1L, GABRA2
